CPC006 SW620 6H-valdecoxib-177.6
Homo sapiens, Enrichr library LINCS L1000 Chem Pert

Set type: genes differentially expressed after treatment with a drug or compound
Resource: https://clue.io/

Up-regulated or higher (115):
- PLCE1 (phospholipase C epsilon 1)
- ASCL3 (achaete-scute family bHLH transcription factor 3)
- ACTG1 (actin gamma 1)
- JPT2 (Jupiter microtubule associated homolog 2)
- ATXN2L (ataxin 2 like)
- CD33 (CD33 molecule)
- CLN8 (CLN8 transmembrane ER and ERGIC protein)
- IL22RA1 (interleukin 22 receptor subunit alpha 1)
- DNASE1L1 (deoxyribonuclease 1 like 1)
- CAPZA2 (capping actin protein of muscle Z-line subunit alpha 2)
- BTF3P11 (basic transcription factor 3 pseudogene 11)
- CARMIL1 (capping protein regulator and myosin 1 linker 1)
- SH3BP5 (SH3 domain binding protein 5)
- AASS (aminoadipate-semialdehyde synthase)
- DNTTIP2 (deoxynucleotidyltransferase terminal interacting protein 2)
- ADCY2 (adenylate cyclase 2)
- PAX4 (paired box 4)
- EIF4B (eukaryotic translation initiation factor 4B)
- ASXL2 (ASXL transcriptional regulator 2)
- GZMA (granzyme A)
- CEP72 (centrosomal protein 72)
- CREB3L1 (cAMP responsive element binding protein 3 like 1)
- SMC1A (structural maintenance of chromosomes 1A)
- GATA1 (GATA binding protein 1)
- ESR1 (estrogen receptor 1)
- UBR7 (ubiquitin protein ligase E3 component n-recognin 7)
- WSB1 (WD repeat and SOCS box containing 1)
- ASRGL1 (asparaginase and isoaspartyl peptidase 1)
- GRID2 (glutamate ionotropic receptor delta type subunit 2)
- HLF (HLF transcription factor, PAR bZIP family member)
- IPO9 (importin 9)
- AQP1 (aquaporin 1 (Colton blood group))
- CCNC (cyclin C)
- FRMPD1 (FERM and PDZ domain containing 1)
- GABRB3 (gamma-aminobutyric acid type A receptor subunit beta3)
- GREM2 (gremlin 2, DAN family BMP antagonist)
- C1QB (complement C1q B chain)
- FAIM (Fas apoptotic inhibitory molecule)
- CCL25 (C-C motif chemokine ligand 25)
- ZWINT (ZW10 interacting kinetochore protein)
- CCND2 (cyclin D2)
- EXT1 (exostosin glycosyltransferase 1)
- FGF5 (fibroblast growth factor 5)
- C5 (complement C5)
- XK (X-linked Kx blood group antigen, Kell and VPS13A binding protein)
- CEP131 (centrosomal protein 131)
- CDH3 (cadherin 3)
- GAR1 (GAR1 ribonucleoprotein)
- FBXO9 (F-box protein 9)
- FAM149B1 (family with sequence similarity 149 member B1)
- AAK1 (AP2 associated kinase 1)
- EPHA3 (EPH receptor A3)
- ENTREP3 (endosomal transmembrane epsin interactor 3)
- ALG12 (ALG12 alpha-1,6-mannosyltransferase)
- HCFC2 (host cell factor C2)
- CRTC3 (CREB regulated transcription coactivator 3)
- CAPN10 (calpain 10)
- GRSF1 (G-rich RNA sequence binding factor 1)
- ATP2B1 (ATPase plasma membrane Ca2+ transporting 1)
- ADH5 (alcohol dehydrogenase 5 (class III), chi polypeptide)
- DNAI2 (dynein axonemal intermediate chain 2)
- NPHP4 (nephrocystin 4)
- ELK4 (ETS transcription factor ELK4)
- CDC14B (cell division cycle 14B)
- ENPP1 (ectonucleotide pyrophosphatase/phosphodiesterase 1)
- CCDC106 (coiled-coil domain containing 106)
- EPS8L1 (EPS8 signaling adaptor L1)
- RADX (RPA1 related single stranded DNA binding protein, X-linked)
- CPD (carboxypeptidase D)
- H2BC8 (H2B clustered histone 8)
- CTNNAL1 (catenin alpha like 1)
- APMAP (adipocyte plasma membrane associated protein)
- HLA-DRA (major histocompatibility complex, class II, DR alpha)
- SYK (spleen associated tyrosine kinase)
- CCR9 (C-C motif chemokine receptor 9)
- BAP1 (BRCA1 associated deubiquitinase 1)
- ALG8 (ALG8 alpha-1,3-glucosyltransferase)
- ARPC2 (actin related protein 2/3 complex subunit 2)
- MYO10 (myosin X)
- STMN1 (stathmin 1)
- FERMT2 (FERM domain containing kindlin 2)
- PKP3 (plakophilin 3)
- CEP76 (centrosomal protein 76)
- EBP (EBP cholestenol delta-isomerase)
- LRPAP1 (LDL receptor related protein associated protein 1)
- HEBP1 (heme binding protein 1)
- HLTF (helicase like transcription factor)
- INTS3 (integrator complex subunit 3)
- BTBD3 (BTB domain containing 3)
- CCHCR1 (coiled-coil alpha-helical rod protein 1)
- TMEM230 (transmembrane protein 230)
- CNOT7 (CCR4-NOT transcription complex subunit 7)
- GRIK1 (glutamate ionotropic receptor kainate type subunit 1)
- ASCL2 (achaete-scute family bHLH transcription factor 2)
- ARHGEF16 (Rho guanine nucleotide exchange factor 16)
- ANKRD26 (ankyrin repeat domain 26)
- TBC1D1 (TBC1 domain family member 1)
- STUM (stum, mechanosensory transduction mediator homolog)
- KIF1C (kinesin family member 1C)
- C1QA (complement C1q A chain)
- ASPN (asporin)
- CEBPD (CCAAT enhancer binding protein delta)
- HCCS (holocytochrome c synthase)
- ATG9A (autophagy related 9A)
- SLC5A6 (solute carrier family 5 member 6)
- HSD17B11 (hydroxysteroid 17-beta dehydrogenase 11)
- ADRA2A (adrenoceptor alpha 2A)
- TCERG1 (transcription elongation regulator 1)
- AAMDC (adipogenesis associated Mth938 domain containing)
- KBTBD2 (kelch repeat and BTB domain containing 2)
- PCDH7 (protocadherin 7)
- CASP5 (caspase 5)
- AP1M2 (adaptor related protein complex 1 subunit mu 2)
- PTK2B (protein tyrosine kinase 2 beta)
- CYLD (CYLD lysine 63 deubiquitinase)

Down-regulated or lower (62):
- NTRK2 (neurotrophic receptor tyrosine kinase 2)
- IMPG1 (interphotoreceptor matrix proteoglycan 1)
- CENPA (centromere protein A)
- CAPRIN1 (cell cycle associated protein 1)
- OXCT1 (3-oxoacid CoA-transferase 1)
- EML3 (EMAP like 3)
- STAT5B (signal transducer and activator of transcription 5B)
- AMZ2 (archaelysin family metallopeptidase 2)
- FHL2 (four and a half LIM domains 2)
- ATP8B4 (ATPase phospholipid transporting 8B4 (putative))
- CPOX (coproporphyrinogen oxidase)
- HYOU1 (hypoxia up-regulated 1)
- NCOA3 (nuclear receptor coactivator 3)
- FUT6 (fucosyltransferase 6)
- GRK3 (G protein-coupled receptor kinase 3)
- MELK (maternal embryonic leucine zipper kinase)
- ABI2 (abl interactor 2)
- DYNLL1 (dynein light chain LC8-type 1)
- FBN1 (fibrillin 1)
- KRT31 (keratin 31)
- RAB27A (RAB27A, member RAS oncogene family)
- ENPP4 (ectonucleotide pyrophosphatase/phosphodiesterase 4)
- SMG7-AS1 (SMG7 antisense RNA 1)
- IFT122 (intraflagellar transport 122)
- HROB (homologous recombination factor with OB-fold)
- NPBWR2 (neuropeptides B and W receptor 2)
- RPL39L (ribosomal protein L39 like)
- CBFA2T2 (CBFA2/RUNX1 partner transcriptional co-repressor 2)
- COPB2 (coat protein complex I subunit beta 2)
- ATRN (attractin)
- NR2F6 (nuclear receptor subfamily 2 group F member 6)
- CAPNS1 (calpain small subunit 1)
- ENOPH1 (enolase-phosphatase 1)
- EPS8 (EGFR pathway substrate 8, signaling adaptor)
- BABAM2 (BRISC and BRCA1 A complex member 2)
- HTR3A (5-hydroxytryptamine receptor 3A)
- BCAT2 (branched chain amino acid transaminase 2)
- KIAA0509
- ANKRD36B (ankyrin repeat domain 36B)
- EGFR (epidermal growth factor receptor)
- ABCG1 (ATP binding cassette subfamily G member 1)
- RPN1 (ribophorin I)
- DNAJB1 (DnaJ heat shock protein family (Hsp40) member B1)
- KIF14 (kinesin family member 14)
- TIMM17B (translocase of inner mitochondrial membrane 17B)
- CHI3L1 (chitinase 3 like 1)
- ARFIP1 (ARF interacting protein 1)
- BUB1 (BUB1 mitotic checkpoint serine/threonine kinase)
- PMP22 (peripheral myelin protein 22)
- EED (embryonic ectoderm development)
- ASB1 (ankyrin repeat and SOCS box containing 1)
- GFI1B (growth factor independent 1B transcriptional repressor)
- PFKL (phosphofructokinase, liver type)
- FKBP4 (FKBP prolyl isomerase 4)
- ABCE1 (ATP binding cassette subfamily E member 1)
- DKC1 (dyskerin pseudouridine synthase 1)
- IL1R1 (interleukin 1 receptor type 1)
- CPNE6 (copine 6)
- IFT74 (intraflagellar transport 74)
- MACF1 (microtubule actin crosslinking factor 1)
- FN1 (fibronectin 1)
- DOK2 (docking protein 2)
